Imiquimod (hydrochloride)_RPMI-7951
Homo sapiens, Harmonizome dataset Tahoe Therapeutics Tahoe 100M Perturbation Atlas

Imiquimod (hydrochloride) perturbation in RPMI-7951 cell line (Tahoe Therapeutics)

Set type: drug perturbation
Association: gene-drug perturbation associations by differential expression of gene following drug perturbation
Measurement: gene expression by RNA-seq

Increased expression (100):
- FN1 (fibronectin 1)
- MYH9 (myosin heavy chain 9)
- STC1 (stanniocalcin 1)
- FAM20C (FAM20C golgi associated secretory pathway kinase)
- PGK1 (phosphoglycerate kinase 1)
- SOD2 (superoxide dismutase 2)
- EEF2 (eukaryotic translation elongation factor 2)
- GBE1 (1,4-alpha-glucan branching enzyme 1)
- FNDC3B (fibronectin type III domain containing 3B)
- MSN (moesin)
- ATP13A3 (ATPase 13A3)
- HNRNPA2B1 (heterogeneous nuclear ribonucleoprotein A2/B1)
- FLNA (filamin A)
- ITGB1 (integrin subunit beta 1)
- TGM2 (transglutaminase 2)
- SLC6A6 (solute carrier family 6 member 6)
- PPP1R15A (protein phosphatase 1 regulatory subunit 15A)
- NAV2 (neuron navigator 2)
- SPTBN1 (spectrin beta, non-erythrocytic 1)
- CD109 (CD109 molecule)
- IGFN1 (immunoglobulin like and fibronectin type III domain containing 1)
- OGT (O-linked N-acetylglucosamine (GlcNAc) transferase)
- NDRG1 (N-myc downstream regulated 1)
- TFG (trafficking from ER to golgi regulator)
- KDM3A (lysine demethylase 3A)
- HSP90AB1 (heat shock protein 90 alpha family class B member 1)
- PKM (pyruvate kinase M1/2)
- ANKRD11 (ankyrin repeat domain 11)
- ARRDC3 (arrestin domain containing 3)
- COPA (coat protein complex I subunit alpha)
- ICAM1 (intercellular adhesion molecule 1)
- PALM2AKAP2 (PALM2 and AKAP2 fusion)
- NUP58 (nucleoporin 58)
- PLEC (plectin)
- GNPDA1 (glucosamine-6-phosphate deaminase 1)
- COL7A1 (collagen type VII alpha 1 chain)
- COL5A1 (collagen type V alpha 1 chain)
- LOXL2 (lysyl oxidase like 2)
- MCTP2 (multiple C2 and transmembrane domain containing 2)
- BTAF1 (B-TFIID TATA-box binding protein associated factor 1)
- FXR1 (FMR1 autosomal homolog 1)
- INSIG2 (insulin induced gene 2)
- PPME1 (protein phosphatase methylesterase 1)
- PTPN14 (protein tyrosine phosphatase non-receptor type 14)
- ZNF292 (zinc finger protein 292)
- USP9X (ubiquitin specific peptidase 9 X-linked)
- HUWE1 (HECT, UBA and WWE domain containing E3 ubiquitin protein ligase 1)
- DDIT4 (DNA damage inducible transcript 4)
- SNAP25 (synaptosome associated protein 25)
- PFKP (phosphofructokinase, platelet)
- CALU (calumenin)
- TPM3 (tropomyosin 3)
- HNRNPDL (heterogeneous nuclear ribonucleoprotein D like)
- HELZ (helicase with zinc finger)
- SMAD3 (SMAD family member 3)
- TMEM39A (transmembrane protein 39A)
- CEMIP (cell migration inducing hyaluronidase 1)
- COL6A1 (collagen type VI alpha 1 chain)
- MYO1B (myosin IB)
- CORO1C (coronin 1C)
- ADAM17 (ADAM metallopeptidase domain 17)
- SRRM2 (serine/arginine repetitive matrix 2)
- KDM6A (lysine demethylase 6A)
- AHNAK (AHNAK nucleoprotein)
- LDHA (lactate dehydrogenase A)
- FLNB (filamin B)
- SETD5 (SET domain containing 5)
- PDPK1 (3-phosphoinositide dependent protein kinase 1)
- ERO1A (endoplasmic reticulum oxidoreductase 1 alpha)
- CEP70 (centrosomal protein 70)
- KCNMA1 (potassium calcium-activated channel subfamily M alpha 1)
- POTEF (POTE ankyrin domain family member F)
- PCBP2 (poly(rC) binding protein 2)
- VEGFA (vascular endothelial growth factor A)
- NCKAP1 (NCK associated protein 1)
- MACF1 (microtubule actin crosslinking factor 1)
- FUBP1 (far upstream element binding protein 1)
- CENPF (centromere protein F)
- TNIP1 (TNFAIP3 interacting protein 1)
- SF3B1 (splicing factor 3b subunit 1)
- MCL1 (MCL1 apoptosis regulator, BCL2 family member)
- CLDND1 (claudin domain containing 1)
- SUPT5H (SPT5 homolog, DSIF elongation factor subunit)
- ECT2 (epithelial cell transforming 2)
- TBL1XR1 (TBL1X/Y related 1)
- XPO1 (exportin 1)
- IQGAP3 (IQ motif containing GTPase activating protein 3)
- PICALM (phosphatidylinositol binding clathrin assembly protein)
- YEATS2 (YEATS domain containing 2)
- PHC3 (polyhomeotic homolog 3)
- RAD21 (RAD21 cohesin complex component)
- AFAP1 (actin filament associated protein 1)
- YWHAQ (tyrosine 3-monooxygenase/tryptophan 5-monooxygenase activation protein theta)
- HOOK2 (hook microtubule tethering protein 2)
- HIVEP2 (HIVEP zinc finger 2)
- UBR5 (ubiquitin protein ligase E3 component n-recognin 5)
- PGM3 (phosphoglucomutase 3)
- KLF7 (KLF transcription factor 7)
- ACTN4 (actinin alpha 4)
- SERINC1 (serine incorporator 1)

Decreased expression (100):
VIM, MT2A, GAPDH, FTL, TMSB10, HLA-B, SPARC, TIMP3, PTMA, RPL35A, TPT1, RPS6, COL1A2, COL1A1, RPLP1, RPS8, B2M, IER3, STAT1, IFI6, CDH13, PSD3, RPL34, HSP90AA1, MARCKS,
SERPINE1, SP100, RPL12, RPL31, RPS19, TFPI2, RPL37A, DLG1, TIMP1, ACTG1, PARP14, NAV1, S100A6, ARL4C, IFIH1, IFITM3, TMEM158, ABL2, EIF1, RPLP2, HSP90B1, IFI16, RPS17, S100A9, RPL32,
IL1B, RPS24, S100A10, GLIS3, FRMD4A, TGFBI, RPS21, RPL9, GNAS, LGALS1, EGR1, RPL28, HMGB1, NRP1, RPS3, FHIT, ATP5F1E, ZBTB20, WSB1, RPL19, TMEM178B, RPL26, RPS5, SLIT2, PDE4D,
RPL23, ZFP36L1, PPIB, SLC38A2, ANKRD12, SQSTM1, RPS29, RPLP0, RPL27A, ZMYND8, ZC3HAV1, SERPINE2, RAB7A, SMYD3, RPS11, EXT1, SELENOK, RPS27, IFI44L, RPL37, PTPRG, RPL36, PSMA7, IFITM1, NREP
